Methylprednisolone succinate_A549
Homo sapiens, Harmonizome dataset Tahoe Therapeutics Tahoe 100M Perturbation Atlas

Methylprednisolone succinate perturbation in A549 cell line (Tahoe Therapeutics)

Set type: drug perturbation
Association: gene-drug perturbation associations by differential expression of gene following drug perturbation
Measurement: gene expression by RNA-seq

Increased expression (100):
SPTBN1, ANXA2, PDE4D, ITGB1, FNDC3B, SMAD3, ARHGAP26, SPAG9, GAPDH, FAM107B, MDM2, GRB10, FLNB, CRIM1, PTPRJ, EFNA5, FMNL2, PLOD2, BIRC6, PDE10A, IQGAP1, HNRNPA2B1, PHLDB2, TRIO, RICTOR,
SOD2, MYO1E, HELZ, ERO1A, AUTS2, KCTD9, SERPINE1, CANX, IGF1R, STAT1, SBF2, GPRC5A, DGKD, UBR5, ADAM17, OGA, THSD4, USP34, ASPH, AHNAK, KYNU, NAV2, PTPN12, PTK2, MCL1,
RNF213, FGD6, RAB1A, ITGA2, KDM3A, TNIP1, PDE8A, ANKRD11, RB1CC1, ACTN4, PDLIM5, TBC1D8, GOLGA4, AKAP13, USP3, WAC, AP2B1, VMP1, ECT2, EXT1, AKAP12, LDHA, ARIH1, GBE1, UBA6,
NRIP1, CMIP, NBAS, MYH9, PCBP2, PABPC1, P4HB, AKT3, VCL, DYNC1H1, YWHAZ, ELL2, NFAT5, ASAP1, PGK1, IMMP2L, ZSWIM6, CA12, NAMPT, PNPT1, CD55, CLTC, RTN4, TM4SF1, MORF4L2

Decreased expression (100):
- TMSB10 (thymosin beta 10)
- RPS19 (ribosomal protein S19)
- FTH1 (ferritin heavy chain 1)
- RPL37A (ribosomal protein L37a)
- VIM (vimentin)
- RPS6 (ribosomal protein S6)
- RPS12 (ribosomal protein S12)
- MT2A (metallothionein 2A)
- RPS3 (ribosomal protein S3)
- RPS27A (ribosomal protein S27a)
- RPL31 (ribosomal protein L31)
- RPL23 (ribosomal protein L23)
- EIF1 (eukaryotic translation initiation factor 1)
- RPS17 (ribosomal protein S17)
- RPLP1 (ribosomal protein lateral stalk subunit P1)
- FTL (ferritin light chain)
- RPL35A (ribosomal protein L35a)
- RPLP2 (ribosomal protein lateral stalk subunit P2)
- TPT1 (tumor protein, translationally-controlled 1)
- RPS24 (ribosomal protein S24)
- RPL7A (ribosomal protein L7a)
- RPL26 (ribosomal protein L26)
- RPS16 (ribosomal protein S16)
- RPL36A (ribosomal protein L36a)
- RPL38 (ribosomal protein L38)
- RPL28 (ribosomal protein L28)
- RPS14 (ribosomal protein S14)
- RPL12 (ribosomal protein L12)
- RPS25 (ribosomal protein S25)
- RPL9 (ribosomal protein L9)
- RPL13A (ribosomal protein L13a)
- UQCRB (ubiquinol-cytochrome c reductase binding protein)
- RPL4 (ribosomal protein L4)
- RPS29 (ribosomal protein S29)
- POTEF (POTE ankyrin domain family member F)
- RACK1 (receptor for activated C kinase 1)
- RPS4X (ribosomal protein S4 X-linked)
- PDCD5 (programmed cell death 5)
- RPS8 (ribosomal protein S8)
- HSP90AA1 (heat shock protein 90 alpha family class A member 1)
- RPL36 (ribosomal protein L36)
- ATF4 (activating transcription factor 4)
- RPL17-C18orf32 (RPL17-C18orf32 readthrough)
- NFE2L2 (NFE2 like bZIP transcription factor 2)
- RPL27 (ribosomal protein L27)
- BHLHE40 (basic helix-loop-helix family member e40)
- NPM1 (nucleophosmin 1)
- RPL37 (ribosomal protein L37)
- B2M (beta-2-microglobulin)
- IGFBP1 (insulin like growth factor binding protein 1)
- RPL5 (ribosomal protein L5)
- ENO2 (enolase 2)
- DSTN (destrin, actin depolymerizing factor)
- RPS10 (ribosomal protein S10)
- HLA-B (major histocompatibility complex, class I, B)
- RPS23 (ribosomal protein S23)
- RPL11 (ribosomal protein L11)
- UBA52 (ubiquitin A-52 residue ribosomal protein fusion product 1)
- UBB (ubiquitin B)
- LOC102724023 (glutamine amidotransferase class 1 domain containing 3B)
- RPL36AL (ribosomal protein L36a like)
- RPL35 (ribosomal protein L35)
- RPS27L (ribosomal protein S27 like)
- RPS27 (ribosomal protein S27)
- RSPO3 (R-spondin 3)
- PTMA (prothymosin alpha)
- EIF5B (eukaryotic translation initiation factor 5B)
- RPL10A (ribosomal protein L10a)
- TSC22D1 (TSC22 domain family member 1)
- MCFD2 (multiple coagulation factor deficiency 2, ER cargo receptor complex subunit)
- CST3 (cystatin C)
- EEF1D (eukaryotic translation elongation factor 1 delta)
- RPL23A (ribosomal protein L23a)
- LAMA5 (laminin subunit alpha 5)
- RPL19 (ribosomal protein L19)
- UQCRQ (ubiquinol-cytochrome c reductase complex III subunit VII)
- RPS21 (ribosomal protein S21)
- IFI6 (interferon alpha inducible protein 6)
- RPL15 (ribosomal protein L15)
- S100A11 (S100 calcium binding protein A11)
- ANGPTL4 (angiopoietin like 4)
- ATP5MC2 (ATP synthase membrane subunit c locus 2)
- RPL18 (ribosomal protein L18)
- RPL34 (ribosomal protein L34)
- ID3 (inhibitor of DNA binding 3)
- MYL12A (myosin light chain 12A)
- ISG15 (ISG15 ubiquitin like modifier)
- DNAJA1 (DnaJ heat shock protein family (Hsp40) member A1)
- ATP5MG (ATP synthase membrane subunit g)
- RPS15 (ribosomal protein S15)
- C19orf33 (chromosome 19 open reading frame 33)
- TOMM7 (translocase of outer mitochondrial membrane 7)
- ID1 (inhibitor of DNA binding 1)
- SRP14 (signal recognition particle 14)
- PRR13 (proline rich 13)
- LRRC75A (leucine rich repeat containing 75A)
- ATP5MK (ATP synthase membrane subunit k)
- NACA (nascent polypeptide associated complex subunit alpha)
- IER3 (immediate early response 3)
- RPS20 (ribosomal protein S20)
